Set: CPC008 A375 24H-ncgc00165208-01-10.0
Species: Homo sapiens
Database: Enrichr library LINCS L1000 Chem Pert
Set type: genes differentially expressed after treatment with a drug or compound
Resource: https://clue.io/

Up-regulated or higher (70):
- OTOF (otoferlin)
- AK2 (adenylate kinase 2)
- IGF1R (insulin like growth factor 1 receptor)
- IFT81 (intraflagellar transport 81)
- ZXDB (zinc finger X-linked duplicated B)
- DKK3 (dickkopf Wnt signaling pathway inhibitor 3)
- KHDRBS3 (KH RNA binding domain containing, signal transduction associated 3)
- HS3ST3A1 (heparan sulfate-glucosamine 3-sulfotransferase 3A1)
- GNG5 (G protein subunit gamma 5)
- P4HA2 (prolyl 4-hydroxylase subunit alpha 2)
- PCMT1 (protein-L-isoaspartate (D-aspartate) O-methyltransferase)
- TAF1A (TATA-box binding protein associated factor, RNA polymerase I subunit A)
- CCL19 (C-C motif chemokine ligand 19)
- SEC63 (SEC63 protein translocation regulator)
- DCUN1D4 (defective in cullin neddylation 1 domain containing 4)
- ANKRA2 (ankyrin repeat family A member 2)
- ZNF821 (zinc finger protein 821)
- NR0B2 (nuclear receptor subfamily 0 group B member 2)
- KAT7 (lysine acetyltransferase 7)
- FSD1 (fibronectin type III and SPRY domain containing 1)
- ARID4B (AT-rich interaction domain 4B)
- PPP6R1 (protein phosphatase 6 regulatory subunit 1)
- CPNE3 (copine 3)
- COPS8 (COP9 signalosome subunit 8)
- REEP4 (receptor accessory protein 4)
- DLGAP2 (DLG associated protein 2)
- CHCHD7 (coiled-coil-helix-coiled-coil-helix domain containing 7)
- STK10 (serine/threonine kinase 10)
- KRT6B (keratin 6B)
- CDC45 (cell division cycle 45)
- WASHC3 (WASH complex subunit 3)
- CD8B (CD8 subunit beta)
- FAM234B (family with sequence similarity 234 member B)
- CLTA (clathrin light chain A)
- CREB1 (cAMP responsive element binding protein 1)
- APEH (acylaminoacyl-peptide hydrolase)
- CCNB2 (cyclin B2)
- FAS (Fas cell surface death receptor)
- TMEM258 (transmembrane protein 258)
- GPRASP3 (G protein-coupled receptor associated sorting protein family member 3)
- VCL (vinculin)
- CMPK1 (cytidine/uridine monophosphate kinase 1)
- ODR4 (odr-4 GPCR localization factor homolog)
- CYP3A43 (cytochrome P450 family 3 subfamily A member 43)
- EI24 (EI24 autophagy associated transmembrane protein)
- SHTN1 (shootin 1)
- EIF4G3 (eukaryotic translation initiation factor 4 gamma 3)
- INPP4B (inositol polyphosphate-4-phosphatase type II B)
- ALDOB (aldolase, fructose-bisphosphate B)
- HNRNPH2 (heterogeneous nuclear ribonucleoprotein H2)
- CYP2E1 (cytochrome P450 family 2 subfamily E member 1)
- PRY (PTPN13 like Y-linked)
- NRG1 (neuregulin 1)
- ZWINT (ZW10 interacting kinetochore protein)
- PLPBP (pyridoxal phosphate binding protein)
- DCAF6 (DDB1 and CUL4 associated factor 6)
- IFNA2 (interferon alpha 2)
- KIF22 (kinesin family member 22)
- AKR1C1 (aldo-keto reductase family 1 member C1)
- API5 (apoptosis inhibitor 5)
- GLRA3 (glycine receptor alpha 3)
- CEP85 (centrosomal protein 85)
- BNC2 (basonuclin zinc finger protein 2)
- RAD50 (RAD50 double strand break repair protein)
- KDM6A (lysine demethylase 6A)
- ADCYAP1 (adenylate cyclase activating polypeptide 1)
- BNIP3 (BCL2 interacting protein 3)
- NPM1 (nucleophosmin 1)
- CCND2 (cyclin D2)
- CNR1 (cannabinoid receptor 1)

Down-regulated or lower (82):
- KXD1 (KxDL motif containing 1)
- SSTR3 (somatostatin receptor 3)
- SLC19A4P (solute carrier family 19 member 4, pseudogene)
- KRTAP9-9 (keratin associated protein 9-9)
- AKT1 (AKT serine/threonine kinase 1)
- AAK1 (AP2 associated kinase 1)
- FGFR3 (fibroblast growth factor receptor 3)
- CCHCR1 (coiled-coil alpha-helical rod protein 1)
- AKT3 (AKT serine/threonine kinase 3)
- DMWD (DM1 locus, WD repeat containing)
- ITGB3BP (integrin subunit beta 3 binding protein)
- DUT (deoxyuridine triphosphatase)
- RFC2 (replication factor C subunit 2)
- AGK (acylglycerol kinase)
- HTR3A (5-hydroxytryptamine receptor 3A)
- CISD1 (CDGSH iron sulfur domain 1)
- TOP2A (DNA topoisomerase II alpha)
- TFDP1 (transcription factor Dp-1)
- LAMB4 (laminin subunit beta 4)
- EPRS1 (glutamyl-prolyl-tRNA synthetase 1)
- HTR2C (5-hydroxytryptamine receptor 2C)
- PCM1 (pericentriolar material 1)
- DHRS2 (dehydrogenase/reductase 2)
- HBB (hemoglobin subunit beta)
- CRISP3 (cysteine rich secretory protein 3)
- DCP1A (decapping mRNA 1A)
- GZMA (granzyme A)
- CTBP2 (C-terminal binding protein 2)
- NALF2 (NALCN channel auxiliary factor 2)
- ADRB2 (adrenoceptor beta 2)
- DNTTIP2 (deoxynucleotidyltransferase terminal interacting protein 2)
- ATF7IP (activating transcription factor 7 interacting protein)
- CHRNA4 (cholinergic receptor nicotinic alpha 4 subunit)
- ADSS2 (adenylosuccinate synthase 2)
- DAPK3 (death associated protein kinase 3)
- NUBP2 (NUBP iron-sulfur cluster assembly factor 2, cytosolic)
- PTPN1 (protein tyrosine phosphatase non-receptor type 1)
- HMGCS1 (3-hydroxy-3-methylglutaryl-CoA synthase 1)
- AP3S2 (adaptor related protein complex 3 subunit sigma 2)
- POLE2 (DNA polymerase epsilon 2, accessory subunit)
- BTD (biotinidase)
- ARHGAP33 (Rho GTPase activating protein 33)
- ARHGAP32 (Rho GTPase activating protein 32)
- SESN1 (sestrin 1)
- ATG9A (autophagy related 9A)
- DAPK2 (death associated protein kinase 2)
- CHEK1 (checkpoint kinase 1)
- CLN3 (CLN3 lysosomal/endosomal transmembrane protein, battenin)
- AGAP2 (ArfGAP with GTPase domain, ankyrin repeat and PH domain 2)
- CREB3L1 (cAMP responsive element binding protein 3 like 1)
- CORIN (corin, serine peptidase)
- CLEC7A (C-type lectin domain containing 7A)
- ATP6V1D (ATPase H+ transporting V1 subunit D)
- PIN1 (peptidylprolyl cis/trans isomerase, NIMA-interacting 1)
- PIGB (phosphatidylinositol glycan anchor biosynthesis class B)
- SUB1 (SUB1 regulator of transcription)
- CTNS (cystinosin, lysosomal cystine transporter)
- FKBP1A (FKBP prolyl isomerase 1A)
- SLC14A2 (solute carrier family 14 member 2)
- FANCI (FA complementation group I)
- EIF4B (eukaryotic translation initiation factor 4B)
- PTPRJ (protein tyrosine phosphatase receptor type J)
- DIDO1 (death inducer-obliterator 1)
- HADHB (hydroxyacyl-CoA dehydrogenase trifunctional multienzyme complex subunit beta)
- CDK10 (cyclin dependent kinase 10)
- COL10A1 (collagen type X alpha 1 chain)
- CYP51A1 (cytochrome P450 family 51 subfamily A member 1)
- SIKE1 (suppressor of IKBKE 1)
- EIF5A (eukaryotic translation initiation factor 5A)
- EYA2 (EYA transcriptional coactivator and phosphatase 2)
- BCL2L1 (BCL2 like 1)
- KIF5C (kinesin family member 5C)
- FTSJ1 (FtsJ RNA 2'-O-methyltransferase 1)
- COL11A1 (collagen type XI alpha 1 chain)
- OPRM1 (opioid receptor mu 1)
- ANK2 (ankyrin 2)
- ACRV1 (acrosomal vesicle protein 1)
- STX1A (syntaxin 1A)
- CDKN2D (cyclin dependent kinase inhibitor 2D)
- COL16A1 (collagen type XVI alpha 1 chain)
- ECEL1 (endothelin converting enzyme like 1)
- CCZ1 (CCZ1 vacuolar protein trafficking and biogenesis associated)
